# diethylcarbamazine-2394

Organism: Homo sapiens
Source: Harmonizome dataset CMAP Signatures of Differentially Expressed Genes for Small Molecules
Set type: small molecule perturbation
Association: gene-small molecule associations by differential expression of gene following small molecule perturbation
Measurement: gene expression by microarray

Increased expression (99):
DRC4, UCP3, ICA1, NR6A1, SMAD3, AMFR, IDH3G, CARTPT, SP1, DCAF15, GNAZ, LILRA5, RASGRP2, SPTLC2, LRRC75B, TNFRSF12A, A4GNT, SCN4A, NEK1, PIPOX, HERC6, EPB41L5, E2F1, APLP2, MOG,
POU6F1, ZBTB6, CRABP1, ALDH3B1, UBOX5, RTEL1, SUGP1, SPTAN1, QSER1, NEURL1, DUOX1, FOXG1, DDR1, DGKG, ZHX3, TIMP2, LOXL3, ENTPD7, OR1D2, HDAC7, DOCK6, LTBP3, MXRA5, DBNDD1, ADAMTS13,
PIGR, PLEKHM1, KYNU, KIT, ITGB3, HFE, BMP8A, FLRT2, ENO3, ANK1, GLRA1, TMEM63A, SLC48A1, ZNF668, NPR1, TULP3, GK, RUNX1T1, LRRC23, THEM6, ROCK2, PLCD1, SHFL, PTPN11, FCAR,
ZNF34, TRIM23, E2F4, VCL, MYO1E, PCSK1N, DCAF4, SLC22A2, LPO, AGRN, ATF6B, MRTFB, KCNIP1, ITGAX, CAPN6, AQP7, CYP3A5, PBXIP1, GLE1, HS3ST1, SLC20A2, DGCR8, ARL4C, SLC24A1

Decreased expression (100):
- ACP3 (acid phosphatase 3)
- ACTR8 (actin related protein 8)
- ADAMTS1 (ADAM metallopeptidase with thrombospondin type 1 motif 1)
- ADTRP (androgen dependent TFPI regulating protein)
- APBB3 (amyloid beta precursor protein binding family B member 3)
- APOL6 (apolipoprotein L6)
- ATP6V0E2 (ATPase H+ transporting V0 subunit e2)
- ATXN2 (ataxin 2)
- BAHCC1 (BAH domain and coiled-coil containing 1)
- BAHD1 (bromo adjacent homology domain containing 1)
- C22orf46P (chromosome 22 open reading frame 46, pseudogene)
- C2CD2 (C2 calcium dependent domain containing 2)
- C9orf40 (chromosome 9 open reading frame 40)
- CA5BP1 (carbonic anhydrase 5B pseudogene 1)
- CAPN5 (calpain 5)
- CCDC71 (coiled-coil domain containing 71)
- CCT6B (chaperonin containing TCP1 subunit 6B)
- CD82 (CD82 molecule)
- CDA (cytidine deaminase)
- CENPB (centromere protein B)
- CHMP6 (charged multivesicular body protein 6)
- CTSL (cathepsin L)
- CWC25 (CWC25 spliceosome associated protein)
- CX3CR1 (C-X3-C motif chemokine receptor 1)
- DCAF11 (DDB1 and CUL4 associated factor 11)
- DDN (dendrin)
- DKK2 (dickkopf Wnt signaling pathway inhibitor 2)
- DYNC2I1 (dynein 2 intermediate chain 1)
- ELAC1 (elaC ribonuclease Z 1)
- ELP6 (elongator acetyltransferase complex subunit 6)
- EML4 (EMAP like 4)
- FAM163A (family with sequence similarity 163 member A)
- FAN1 (FANCD2 and FANCI associated nuclease 1)
- FLCN (folliculin)
- GPR22 (G protein-coupled receptor 22)
- GRIP2 (glutamate receptor interacting protein 2)
- GRPR (gastrin releasing peptide receptor)
- GSTZ1 (glutathione S-transferase zeta 1)
- GTF2I (general transcription factor IIi)
- H2BC21 (H2B clustered histone 21)
- HNRNPA3P1 (heterogeneous nuclear ribonucleoprotein A3 pseudogene 1)
- HOPX (HOP homeobox)
- ITGAL (integrin subunit alpha L)
- LPAR4 (lysophosphatidic acid receptor 4)
- LRP2 (LDL receptor related protein 2)
- LRRC37A2 (leucine rich repeat containing 37 member A2)
- LRRK1 (leucine rich repeat kinase 1)
- METTL16 (methyltransferase 16, RNA N6-adenosine)
- MICALL2 (MICAL like 2)
- MINAR1 (membrane integral NOTCH2 associated receptor 1)
- MREG (melanoregulin)
- MTA2 (metastasis associated 1 family member 2)
- MTHFSD (methenyltetrahydrofolate synthetase domain containing)
- MXD3 (MAX dimerization protein 3)
- MYLIP (myosin regulatory light chain interacting protein)
- NDUFAF7 (NADH:ubiquinone oxidoreductase complex assembly factor 7)
- NIPAL2 (NIPA like domain containing 2)
- NPFFR1 (neuropeptide FF receptor 1)
- NPIPB15 (nuclear pore complex interacting protein family member B15)
- NT5DC3 (5'-nucleotidase domain containing 3)
- NUDT2 (nudix hydrolase 2)
- P2RX5 (purinergic receptor P2X 5)
- PHKG2 (phosphorylase kinase catalytic subunit gamma 2)
- PIGH (phosphatidylinositol glycan anchor biosynthesis class H)
- POLR1G (RNA polymerase I subunit G)
- POM121 (POM121 transmembrane nucleoporin)
- PRKG2 (protein kinase cGMP-dependent 2)
- RAB5B (RAB5B, member RAS oncogene family)
- RNF126P1 (ring finger protein 126 pseudogene 1)
- RNPEPL1 (arginyl aminopeptidase like 1)
- RPAP2 (RNA polymerase II associated protein 2)
- RPP38 (ribonuclease P/MRP subunit p38)
- SERTAD3 (SERTA domain containing 3)
- SIK1 (salt inducible kinase 1)
- SLC39A7 (solute carrier family 39 member 7)
- SLC44A1 (solute carrier family 44 member 1)
- SLC67A1 (solute carrier family 67 member 1)
- SLC8B1 (solute carrier family 8 member B1)
- SMA4
- SNAPC2 (small nuclear RNA activating complex polypeptide 2)
- SPON2 (spondin 2)
- TAF15 (TATA-box binding protein associated factor 15)
- TEDC2 (tubulin epsilon and delta complex 2)
- TIMM22 (translocase of inner mitochondrial membrane 22)
- TIMM9 (translocase of inner mitochondrial membrane 9)
- TMEM184B (transmembrane protein 184B)
- TMEM254 (transmembrane protein 254)
- TMOD3 (tropomodulin 3)
- TPK1 (thiamin pyrophosphokinase 1)
- TRIM21 (tripartite motif containing 21)
- TRPC4AP (transient receptor potential cation channel subfamily C member 4 associated protein)
- TUBA3C (tubulin alpha 3c)
- USP27X (ubiquitin specific peptidase 27 X-linked)
- VPS26C (VPS26 endosomal protein sorting factor C)
- ZC2HC1A (zinc finger C2HC-type containing 1A)
- ZNF250 (zinc finger protein 250)
- ZNF276 (zinc finger protein 276)
- ZNF35 (zinc finger protein 35)
- ZNF468 (zinc finger protein 468)
- ZNF747 (zinc finger protein 747)
